Gene set: sisomicin-2493
Species: Homo sapiens
Database: Harmonizome dataset CMAP Signatures of Differentially Expressed Genes for Small Molecules
Set type: small molecule perturbation
Association: gene-small molecule associations by differential expression of gene following small molecule perturbation
Measurement: gene expression by microarray

Increased expression (99):
- SYT13 (synaptotagmin 13)
- SCN11A (sodium voltage-gated channel alpha subunit 11)
- VENTX (VENT homeobox)
- GCH1 (GTP cyclohydrolase 1)
- PBX2 (PBX homeobox 2)
- KLF3 (KLF transcription factor 3)
- LINC03124 (long independently transcribed non-coding RNA 3124)
- PML (PML nuclear body scaffold)
- MMP3 (matrix metallopeptidase 3)
- NLGN1 (neuroligin 1)
- PLSCR3 (phospholipid scramblase 3)
- RBFOX1 (RNA binding fox-1 homolog 1)
- CD6 (CD6 molecule)
- DDR1 (discoidin domain receptor tyrosine kinase 1)
- OCM2 (oncomodulin 2)
- APBB1 (amyloid beta precursor protein binding family B member 1)
- NUP88 (nucleoporin 88)
- FBXW10B (F-box and WD repeat domain containing 10B)
- KRT9 (keratin 9)
- LPCAT4 (lysophosphatidylcholine acyltransferase 4)
- NFKBIB (NFKB inhibitor beta)
- GALNT3 (polypeptide N-acetylgalactosaminyltransferase 3)
- CEACAM5 (CEA cell adhesion molecule 5)
- IRX4 (iroquois homeobox 4)
- CACNB1 (calcium voltage-gated channel auxiliary subunit beta 1)
- GRB7 (growth factor receptor bound protein 7)
- USF2 (upstream transcription factor 2, c-fos interacting)
- GNRH1 (gonadotropin releasing hormone 1)
- IGFBP5 (insulin like growth factor binding protein 5)
- DLG4 (discs large MAGUK scaffold protein 4)
- POU2F2 (POU class 2 homeobox 2)
- FCMR (Fc mu receptor)
- GPX2 (glutathione peroxidase 2)
- SNCA (synuclein alpha)
- CA9 (carbonic anhydrase 9)
- NEURL1 (neuralized E3 ubiquitin protein ligase 1)
- PODNL1 (podocan like 1)
- PPIC (peptidylprolyl isomerase C)
- HES1 (hes family bHLH transcription factor 1)
- CDH6 (cadherin 6)
- TEF (TEF transcription factor, PAR bZIP family member)
- CLCA2 (chloride channel accessory 2)
- MYOM1 (myomesin 1)
- CCL22 (C-C motif chemokine ligand 22)
- INHBA (inhibin subunit beta A)
- SPIB (Spi-B transcription factor)
- SHANK2 (SH3 and multiple ankyrin repeat domains 2)
- SVEP1 (sushi, von Willebrand factor type A, EGF and pentraxin domain containing 1)
- MYL10 (myosin light chain 10)
- CNPY4 (canopy FGF signaling regulator 4)
- LOC390998
- CILP (cartilage intermediate layer protein)
- RHPN1-AS1 (RHPN1 antisense RNA 1)
- RIN2 (Ras and Rab interactor 2)
- GPR162 (G protein-coupled receptor 162)
- DNASE1L3 (deoxyribonuclease 1L3)
- KRT81 (keratin 81)
- BTF3P11 (basic transcription factor 3 pseudogene 11)
- PEX11A (peroxisomal biogenesis factor 11 alpha)
- FOXA1 (forkhead box A1)
- TENT5C (terminal nucleotidyltransferase 5C)
- MXD4 (MAX dimerization protein 4)
- SP140 (SP140 nuclear body protein)
- SSH3 (slingshot protein phosphatase 3)
- EMP1 (epithelial membrane protein 1)
- NEK11 (NIMA related kinase 11)
- NKX3-2 (NK3 homeobox 2)
- IGHG1 (immunoglobulin heavy constant gamma 1 (G1m marker))
- CDH11 (cadherin 11)
- CTAGE9 (CTAGE family member 9)
- NRG2 (neuregulin 2)
- PPIL2 (peptidylprolyl isomerase like 2)
- TIAM1 (TIAM Rac1 associated GEF 1)
- HOXC4 (homeobox C4)
- KLF12 (KLF transcription factor 12)
- GSK3A (glycogen synthase kinase 3 alpha)
- CRYBG2 (crystallin beta-gamma domain containing 2)
- MAPK7 (mitogen-activated protein kinase 7)
- GABBR2 (gamma-aminobutyric acid type B receptor subunit 2)
- DSG3 (desmoglein 3)
- SDHB (succinate dehydrogenase complex iron sulfur subunit B)
- SFN (stratifin)
- GGA1 (golgi associated, gamma adaptin ear containing, ARF binding protein 1)
- SLC7A8 (solute carrier family 7 member 8)
- KLC2 (kinesin light chain 2)
- BTN2A2 (butyrophilin subfamily 2 member A2)
- EMID1 (EMI domain containing 1)
- LSM4 (LSM4 homolog, U6 small nuclear RNA and mRNA degradation associated)
- DUSP1 (dual specificity phosphatase 1)
- L3MBTL1 (L3MBTL histone methyl-lysine binding protein 1)
- WRAP53 (WD repeat containing antisense to TP53)
- GRIN1 (glutamate ionotropic receptor NMDA type subunit 1)
- LIF (LIF interleukin 6 family cytokine)
- TFF2 (trefoil factor 2)
- GFER (growth factor, augmenter of liver regeneration)
- RAB11FIP3 (RAB11 family interacting protein 3)
- CHD9 (chromodomain helicase DNA binding protein 9)
- SRD5A2 (steroid 5 alpha-reductase 2)
- ZNF444 (zinc finger protein 444)

Decreased expression (95):
ABHD17B, ACP3, ADAP2, AIPL1, AMDHD2, APOBEC1, ARRB1, ASGR2, B9D2, BANK1, BPI, CD300C, CD320, CES3, CLCN2, CYP17A1, CYP2W1, DGKG, DNMBP, DOK5, DPEP2, FBXO31, FCGR1A, FKBP5, FOXN2,
GABRA2, GAMT, GRAMD1B, GTF2I, HEMK2, HIRA, HNRNPA3P1, HRH2, IER3IP1, IFI6, KCTD20, KDM8, KLHL28, LRCH1, LRFN4, LRP5, LTC4S, MAGOHB, MC1R, MCPH1, ME3, MRAS, NCS1, NFE2L3, OR7E47P,
P2RY1, P2RY6, PECR, PITPNM1, PITX2, PLD3, PLPPR3, PMCH, POLL, PORCN, PTPN4, PWAR5, RAB33A, REC8, RNASEL, RPL10L, SGPP1, SLC16A4, SLC2A9, SLC35F6, SLC7A2, SLC8B1, SNAI1, STIMATE, TBC1D19,
TEDC2, TINF2, TNFSF14, TNFSF4, TRABD, TRAPPC14, TRIM25, TXLNG, UPB1, VNN2, WDR62, YPEL1, ZDHHC11, ZNF141, ZNF16, ZNF552, ZNF675, ZNF696, ZNF770, ZNF813
